CPC016 MCF7 24H-vinblastine sulfate-10.0
Homo sapiens, Enrichr library LINCS L1000 Chem Pert

Set type: genes differentially expressed after treatment with a drug or compound
Resource: https://clue.io/

Up-regulated or higher (80):
CTRB2, BAZ2A, BAHCC1, NTRK2, ADAM17, PRPF18, ZNHIT3, BHLHE40, ASRGL1, ADRA1A, PROS1, CCDC106, MPIG6B, ARF4, NPR1, MBNL1, ERLIN1, DKFZP434A062, SLC27A3, UBQLN2, ASMTL, EEF1D, PIGB, HMX1, LOX,
ADA, CREB1, MISP, MIS18A, CYP4B1, APEH, LBP, CTNNAL1, BCR, DNAJC22, TGFB3, PTK2B, ALG12, ATP2B3, CACNG5, FAM234B, ENDOU, CD44, ATRAID, PPARG, BCLAF1, CDK10, ARF6, MAIP1, DCTD,
CCL18, CEP104, CDHR1, OTOF, KAZALD1, FDFT1, JAG2, DAPK1, ID3, ADH5, BUB1, KIF18B, CEP76, SUB1, COPZ1, AP1S1, VWA7, CAPN10, RAC2, KCNF1, STK10, HSD17B10, GRID2, CHRNA4, RELB,
NUDT21, EXTL2, XRCC4, ANKRA2, HEY1

Down-regulated or lower (71):
ADAMTS7, ADRB1, ALDOC, ANKRD12, ANXA3, ARHGAP35, ARIH2, ARL1, ATP2A3, BCAR3, BCL6, C14orf93, CALCRL, CAPRIN2, CBFA2T2, CCDC15, CCL18, CD3G, CD4, CD58, CLINT1, CLTC, CNOT4, COPB2, CXCL2,
CYP1A1, DHX9, DPT, DUSP3, EIF4EBP1, ELAVL1, ELAVL4, EPRS1, ETAA1, ETF1, FBRS, FLJ11292, FLJ42627, FOLH1, GTF2E2, HAND2, HAUS7, HLA-DMA, IFFO1, KIF14, LSR, MACF1, MLLT11, MTCL1, MYDGF,
MYL9, NIBAN1, NPEPL1, PAFAH1B3, PGGHG, PIP4K2B, PKLR, RAB31, RAB5IF, RALA, REEP4, RPA1, RREB1, STUB1, SYNE2, SYPL1, TM9SF3, TMEM267, WNT6, ZNF451, ZNF813
